Organism: Homo sapiens
Source: Harmonizome dataset Tahoe Therapeutics Tahoe 100M Perturbation Atlas
Set type: drug perturbation
Association: gene-drug perturbation associations by differential expression of gene following drug perturbation
Measurement: gene expression by RNA-seq

Increased expression (100):
- LMO7 (LIM domain 7)
- EPSTI1 (epithelial stromal interaction 1)
- LYZ (lysozyme)
- STS (steroid sulfatase)
- GMDS (GDP-mannose 4,6-dehydratase)
- SYNE2 (spectrin repeat containing nuclear envelope protein 2)
- AKAP13 (A-kinase anchoring protein 13)
- MACC1 (MET transcriptional regulator MACC1)
- MX1 (MX dynamin like GTPase 1)
- ERBIN (erbb2 interacting protein)
- LCN2 (lipocalin 2)
- TMC5 (transmembrane channel like 5)
- ANXA2 (annexin A2)
- STAT1 (signal transducer and activator of transcription 1)
- ARHGAP26 (Rho GTPase activating protein 26)
- ITGA6 (integrin subunit alpha 6)
- EXT1 (exostosin glycosyltransferase 1)
- NPSR1 (neuropeptide S receptor 1)
- MAML2 (mastermind like transcriptional coactivator 2)
- IGFBP3 (insulin like growth factor binding protein 3)
- B2M (beta-2-microglobulin)
- MX2 (MX dynamin like GTPase 2)
- AREG (amphiregulin)
- SLC12A2 (solute carrier family 12 member 2)
- TSHZ2 (teashirt zinc finger homeobox 2)
- TJP1 (tight junction protein 1)
- BAIAP2L1 (BAR/IMD domain containing adaptor protein 2 like 1)
- SP100 (SP100 nuclear body protein)
- DDX60 (DExD/H-box helicase 60)
- RIGI (RNA sensor RIG-I)
- CYP3A5 (cytochrome P450 family 3 subfamily A member 5)
- EGR1 (early growth response 1)
- MCU (mitochondrial calcium uniporter)
- PLA2G2A (phospholipase A2 group IIA)
- DIAPH1 (diaphanous related formin 1)
- PLSCR2 (phospholipid scramblase 2)
- SPATA13 (spermatogenesis associated 13)
- IFI6 (interferon alpha inducible protein 6)
- RAB7A (RAB7A, member RAS oncogene family)
- TM4SF19 (transmembrane 4 L six family member 19)
- MAP7 (microtubule associated protein 7)
- PERP (p53 apoptosis effector related to PMP22)
- MCL1 (MCL1 apoptosis regulator, BCL2 family member)
- EPS8 (EGFR pathway substrate 8, signaling adaptor)
- ARIH1 (ariadne RBR E3 ubiquitin protein ligase 1)
- ZHX2 (zinc fingers and homeoboxes 2)
- LAMA4 (laminin subunit alpha 4)
- EGLN3 (egl-9 family hypoxia inducible factor 3)
- RNF213 (ring finger protein 213)
- C6orf132 (chromosome 6 open reading frame 132)
- GCLC (glutamate-cysteine ligase catalytic subunit)
- CEMIP (cell migration inducing hyaluronidase 1)
- IFIT3 (interferon induced protein with tetratricopeptide repeats 3)
- ASPH (aspartate beta-hydroxylase)
- TSC22D1 (TSC22 domain family member 1)
- CTNNB1 (catenin beta 1)
- VMP1 (vacuole membrane protein 1)
- ZSWIM6 (zinc finger SWIM-type containing 6)
- ERN1 (endoplasmic reticulum to nucleus signaling 1)
- NCEH1 (neutral cholesterol ester hydrolase 1)
- GK (glycerol kinase)
- PLSCR1 (phospholipid scramblase 1)
- IFIT2 (interferon induced protein with tetratricopeptide repeats 2)
- IMMP2L (inner mitochondrial membrane peptidase subunit 2)
- IFI27 (interferon alpha inducible protein 27)
- DDX60L (DExD/H-box 60 like)
- FOS (Fos proto-oncogene, AP-1 transcription factor subunit)
- CSTPP1 (centriolar satellite-associated tubulin polyglutamylase complex regulator 1)
- ARHGEF38 (Rho guanine nucleotide exchange factor 38)
- UBAP2 (ubiquitin associated protein 2)
- FNDC3B (fibronectin type III domain containing 3B)
- SEPTIN9 (septin 9)
- MYO1E (myosin IE)
- BCL2L1 (BCL2 like 1)
- CDHR2 (cadherin related family member 2)
- CYSTM1 (cysteine rich transmembrane module containing 1)
- INPP4B (inositol polyphosphate-4-phosphatase type II B)
- JMJD1C (jumonji domain containing 1C)
- CAMK1D (calcium/calmodulin dependent protein kinase ID)
- EIF2AK2 (eukaryotic translation initiation factor 2 alpha kinase 2)
- MCTP1 (multiple C2 and transmembrane domain containing 1)
- EPHB2 (EPH receptor B2)
- FTH1 (ferritin heavy chain 1)
- ALCAM (activated leukocyte cell adhesion molecule)
- LPP (LIM domain containing preferred translocation partner in lipoma)
- CMPK1 (cytidine/uridine monophosphate kinase 1)
- PTMA (prothymosin alpha)
- SIK3 (SIK family kinase 3)
- MYO5B (myosin VB)
- FZR1 (fizzy and cell division cycle 20 related 1)
- EZR (ezrin)
- INTS6 (integrator complex subunit 6)
- PPP1R15A (protein phosphatase 1 regulatory subunit 15A)
- LOC102724023 (glutamine amidotransferase class 1 domain containing 3B)
- N4BP2L2 (NEDD4 binding protein 2 like 2)
- PRKCA (protein kinase C alpha)
- CXCL8 (C-X-C motif chemokine ligand 8)
- CATSPERB (catsper channel auxiliary subunit beta)
- MYH14 (myosin heavy chain 14)
- MAP3K5 (mitogen-activated protein kinase kinase kinase 5)

Decreased expression (100):
HSP90B1, HSPA5, RUNX1, NDRG1, RNF43, NRIP1, BTBD9, MBNL2, DSCAM, P4HB, LRCH1, PDIA3, SCD, GFPT1, P4HA1, UBR2, H1-0, SREBF2, SNTB1, TXNIP, DNAJC3, B4GALT5, PIK3C2A, RNF149, CANX,
RHOBTB3, SEC24D, ELF3, ZMYM2, RBM39, CPEB4, CALR, RRBP1, TPT1, ERRFI1, AKAP9, HDLBP, OGA, USP3, SBF2, MINDY2, EHF, TSC22D2, IFNGR1, DHRS3, GAPDH, COG6, UBR5, HDAC8, HIVEP3,
LUC7L3, PRELID2, PTBP3, TMEM263, AP3B1, WSB1, PDIA4, PTEN, MAN1A1, DDX17, KDM3A, PAN3, HELZ, GOLGA2, POLR2A, PDK3, GOLGA4, MCTP2, SUCO, SREK1, ZNRF3, TMPRSS4, RASSF6, ACBD3, BHLHE40,
UBR1, ARGLU1, METTL15, PHC3, ZNF638, EIF1, MBOAT2, CLTC, AGR2, HIF1A, ANKHD1, UGDH, TM9SF2, DIAPH3, RAB1A, NUCB2, SSR1, STARD4, RPL26, NKTR, ACSL3, TC2N, SEC22A, FNDC3A, TBL1XR1

Gene list: Pyridoxine_COLO 205
Pyridoxine perturbation in COLO 205 cell line (Tahoe Therapeutics)
